CPD002 MCF7 6H-ropinirole hcl-10.0
Homo sapiens, Enrichr library LINCS L1000 Chem Pert

Set type: genes differentially expressed after treatment with a drug or compound
Resource: https://clue.io/

Up-regulated or higher (52):
DIPK2B, POLR2K, ARHGAP25, CLTC, KCNK5, NUP93, NRP1, HK1, CHRD, OLFML2B, ARL3, B4GALT7, CTDP1, CD163, RAP1GAP, GJB5, PLEKHJ1, IGF2BP2, NR1I2, DLG3, DTNB, BMP8A, CHCHD7, CCL18, USP29,
DLG1, CASP10, GPD2, NOX1, ALPL, DHRS2, SMYD3, CLN5, DLX5, BABAM2, GNA11, GATA3, AKAP4, NALF2, EPHB1, AK2, GAB2, EEF1D, DNAJC4, NR0B1, LSM14A, REX1BD, PSMA7, CD4, NEUROG3,
ARG2, GPX1

Down-regulated or lower (38):
ADK, ADM, CDK5R1, CNOT4, COIL, CORIN, CTNNAL1, CTTN, DDR1, EDA, EPHB2, FBLN1, HAT1, HUS1, IL1R1, ISL1, JMJD7, KLF3-AS1, KLHL27, KRAS, L1CAM, L1TD1, MBOAT7, NQO2, NUP153,
PAICS, PLXDC1, PLXNA1, PTMA, RFPL2, SLC22A1, SLC25A13, SNX6, TJP1, ZNF821, ZNF83, ZXDB, ZXDC
